# Trimethadione

Organism: Homo sapiens
Source: Enrichr library LINCS L1000 Chem Pert Consensus Sigs
Set type: genes differentially expressed after treatment with a drug or compound
Resource: https://maayanlab.cloud/sigcom-lincs/#/Download

Up-regulated or higher (249):
ABHD2, ACOT7, ACP5, ACSL5, ADD3, ADH1B, ADIRF, ADO, ADRA2A, AEBP1, AGT, AGTR1, AK1, AKR1C3, AKR7A2, AKR7A3, ALDH1A2, ALDOB, AOX1, APOA1, ARMCX1, ASCL1, ASPN, BPI, C6,
C7, CAMP, CANT1, CBFB, CBLB, CCDC69, CCN2, CD52, CD69, CDC20, CDH11, CEACAM1, CEACAM5, CEACAM6, CEMIP, CERK, CES2, CFB, CHGB, CHN2, CILP, CKLF, CLEC10A, CLEC11A, COG2,
COG7, COL10A1, COL14A1, COLEC11, COMP, COX7A1, CPB1, CRISP3, CTSH, CTSK, CXCL12, CXCL14, CYP2A6, CYTL1, DACH1, DCN, DDR2, DET1, DHCR24, DIO1, DIPK1A, DKK1, DLK1, DNTT, DPYSL2,
ECM2, EDNRA, EIF4A1, ELN, EML3, ENC1, ENPP1, ENPP2, EPCAM, ESR1, F2RL1, FABP4, FBLN1, FBLN5, FBXO21, FERMT1, FHL1, FKBP1B, FMO2, FPGS, G0S2, G3BP1, GALNT3, GAS6, GATA6,
GCH1, GCHFR, GHR, GOLIM4, GOT2, GPC3, GPR35, GPX2, GSTA1, HAT1, HNRNPAB, HOXC6, IARS2, IDI1, IGF1, INHBA, ISL1, ISLR, ITGAE, JAG1, KCNE4, KIT, KRT19, LAMC2, LAMP5,
LASP1, LGALS3, LGALS3BP, LGALS4, LHFPL6, LIMA1, LOXL1, LRRC17, LTB, LTF, LUM, LXN, LYZ, MAGED1, MAGED2, MAPKBP1, MATN2, MECOM, MEIS2, MEP1A, MFAP4, MGP, MICAL2, MMP11, MMP9,
MNAT1, MSMB, MUC5AC, MYB, MYL12B, MYRF, NAT1, NBL1, NHERF1, NKX3-1, NPY1R, NR2F2, NT5E, OGFOD1, OGN, OLFM4, ORM1, PALLD, PCK2, PCNA, PDGFRA, PEG3, PHLDA1, PHTF2, PHYH,
PIN1, PIP4K2B, PKP2, PLAT, PLIN1, PLN, PRELP, PRKCQ, PROM1, PRRX1, PRSS3, PSMB3, PTGIS, QPRT, RBBP8, RBP1, RBP4, REC8, RFTN1, RGS4, RGS5, S100A6, S100P, SCAND1, SCML1,
SCUBE2, SERPINA5, SERPINE2, SERPINF1, SFRP4, SHB, SLC16A2, SLC27A2, SLC37A4, SLC39A14, SLC44A4, SLC47A1, SMC1A, SNAI2, SOX9, STAR, STC2, STX3, STXBP1, SULF1, SUPV3L1, TAGLN, TBC1D2B, TBC1D8B, TCF21,
TCN1, TFF2, TFRC, TGFBR2, THBS1, TIMP3, TM4SF5, TMC5, TRIB2, TSPAN1, TSPAN8, UBE2C, UBQLN2, UGCG, VCAM1, VIL1, VNN1, WT1, XPNPEP1, YME1L1, ZDHHC6, ZFPM2, ZNF423, ZW10

Down-regulated or lower (246):
PNRC1, CPS1, GABARAPL1, COLEC12, S100A7, SYNM, PFN2, CD93, POU2AF1, JUNB, THBD, FSCN1, TSC22D2, AQP3, GDF3, SRGN, CHN1, NES, FRY, PCP4, TGM2, FTH1, CBS, RNH1, CASK,
PRAME, GRAMD1C, FOLR1, KLK6, MAGEA6, PTGS2, CYP1B1, GAL, PLK1, MT1H, MFSD12, TNFRSF1A, SFTPB, ZNF586, ASNS, BCL3, PEG10, CRYBG1, LYPD3, QPCT, SLC35F2, GOLGB1, DUSP5, PIK3C2A, CADM1,
LGMN, SERPINB9, TUBB2A, KCNMB1, CSGALNACT1, BID, NPTX2, NPEPL1, TPD52, YES1, BASP1, LDOC1, PRUNE2, SIK1, MXI1, MET, HLA-DQA1, EFR3A, HMOX1, DEGS1, PON2, PIM2, POSTN, USP3, DUSP2,
ATF3, IL15, CHST2, FGB, DOK5, CDC25B, GRB7, INA, C5AR1, ELOVL2, CNR1, RELN, YBX3, CEMIP2, HSPA1A, APLP2, ATP2B1, TNC, LIMCH1, DOCK9, CALML5, DSP, R3HDM4, TRIM29, EFNA5,
MRPS16, HMG20B, KDM5D, NAMPT, IGF2BP3, LSS, LMNA, FABP7, TYRP1, SLC7A11, ENAH, TDO2, CXADR, GOLGA4, FZD5, CDKN1A, SLC39A8, UBR4, PAQR6, CAV2, SOX10, IMPA2, HSPB8, PPFIBP2, ATP6V1A,
NFIL3, ENTPD1, MT2A, ITPKB, ZMYM2, ENOPH1, FGFR1, ALOX5, KRT17, BMP6, IRS2, ACTC1, SELL, CHI3L2, PARVB, GLUD1, CRYAB, ITGA3, IGSF3, CD55, SLC34A2, SEMA4A, KRT7, PSIP1, CD163,
MAGEA3, DSG1, CDSN, PPL, VAMP7, TENM1, MT3, DMXL2, AHNAK, TP63, SSX1, SFTPA2, GDE1, TRIP6, PAPSS1, PBX3, MT1X, TGFBI, CCR7, TMEM45A, AKR1B10, NNMT, TKT, CAMK2N1, LAMP3,
GTPBP8, SCGB2A2, GBP2, THEMIS2, SYNGR3, SLC4A4, SCGB1D2, DDIT4, CHI3L1, KRT1, ADARB1, BAG3, SNX13, TCIM, NRCAM, DST, LMO3, SH3BGRL, RAB27A, ANKRD28, PERP, TSPAN12, MT1E, RUFY2, FMR1,
MT1HL1, COMT, FNBP1, TMPRSS3, PDE4B, AFF1, FBN2, PLEKHB1, UCP2, TNFRSF17, LRP4, HTATIP2, FAM117A, NR3C1, GNAS, DCLK1, HOPX, PNOC, YPEL5, EPHB2, COL4A5, MT1G, EIF1AY, TUBB2B, TFAP2C,
G6PD, UBE2H, LPCAT1, MEOX2, CST6, KYNU, FAM13A, AHNAK2, ACTG2, TES, WNK1, ABCG2, SLC38A1, RAPGEF2, IER5, PUF60, KCNJ16, NEBL, RAC2, NAV2, CYP24A1
